AA-98-HX85_10uM
Homo sapiens, Harmonizome dataset NIBR DRUG-seq U2OS MoA Box Gene Expression Profiles

Dose=10uM, N-(4-(pyrrolidine-1-sulfonyl)phenyl)prop-2-enamide (Novartis, 43405474)

Link: https://pubchem.ncbi.nlm.nih.gov/compound/43405474
Set type: drug perturbation
Association: gene-drug perturbation associations by differential expression of gene following drug perturbation
Measurement: gene expression by RNA-seq

Increased expression (18):
- UBC (ubiquitin C)
- CSNK2B (casein kinase 2 beta)
- PTGS2 (prostaglandin-endoperoxide synthase 2)
- FAU (FAU ubiquitin like and ribosomal protein S30 fusion)
- ROMO1 (reactive oxygen species modulator 1)
- NDUFA11 (NADH:ubiquinone oxidoreductase subunit A11)
- RPS15 (ribosomal protein S15)
- RPL37A (ribosomal protein L37a)
- NCSTN (nicastrin)
- RPS5 (ribosomal protein S5)
- LGALS1 (galectin 1)
- RABAC1 (Rab acceptor 1)
- BLVRB (biliverdin reductase B)
- RPL18A (ribosomal protein L18a)
- NSMCE1 (NSE1 component of SMC5/6 complex)
- SLC35D4 (solute carrier family 35 member D4)
- NDUFB10 (NADH:ubiquinone oxidoreductase subunit B10)
- RPS27 (ribosomal protein S27)

Decreased expression (36):
RGS3, FANCD2, ACTR5, SHCBP1, UBE2O, CERS6, DHX15, VMP1, PLK2, HNRNPAB, TUSC1, DCBLD2, GSPT1, NDN, OXCT1, IVNS1ABP, DPY30, CENPW, PCBP1, ABL1, PPP2CB, XPC, ACTG1, CHAF1A, PCID2,
ZFR, GPN1, VDAC1, VPS45, FSTL1, DUSP14, MTFMT, RFTN1, ZNF664, SKI, COL4A1
